BRD-K37848908_-666_A375_6.0_h_10.0_um
Homo sapiens, Harmonizome dataset LINCS L1000 CMAP Signatures of Differentially Expressed Genes for Small Molecules

Set type: small molecule perturbation
Association: gene-small molecule associations by differential expression of gene following small molecule perturbation
Measurement: gene expression by L1000 assay

Increased expression (13):
MAP7, NAMPT, GPM6B, DLC1, GUCY1A1, EMP2, 1060P11.3, PPP3CA, CENPU, HBB, SLC20A1, SERPINE2, P3H2

Decreased expression (10):
ZYX SERPINB2 RGCC PKM YWHAE LOC100505650 ARHGDIA KDELR1 CALR IKZF1
